Set: GSE206400 3 V 2 NUSINERSEN MOUSE
Species: Mus musculus
Database: Enrichr library RummaGEO DrugPerturbations 2025
Study: GSE206400
Set type: genes differentially expressed after treatment with a drug or compound
Resource: https://rummageo.com/

Up-regulated or higher (80):
- Acbd3 (acyl-Coenzyme A binding domain containing 3)
- Actb (actin, beta)
- Anapc13 (anaphase promoting complex subunit 13)
- Anp32a (acidic nuclear phosphoprotein 32 family member A)
- Asrgl1 (asparaginase like 1)
- Bcs1l (BCS1 homolog, ubiquinol-cytochrome c reductase complex chaperone)
- Birc5 (baculoviral IAP repeat-containing 5)
- Bub3 (BUB3 mitotic checkpoint protein)
- Cap2 (cyclase associated actin cytoskeleton regulatory protein 2)
- CCL21
- Cd55 (CD55 molecule, decay accelerating factor for complement)
- Cd63 (CD63 antigen)
- Cenpk (centromere protein K)
- Chchd3 (coiled-coil-helix-coiled-coil-helix domain containing 3)
- Chek2 (checkpoint kinase 2)
- Ckap2l (cytoskeleton associated protein 2-like)
- Cldn5 (claudin 5)
- Cpq (carboxypeptidase Q)
- Cpxm2 (carboxypeptidase X, M14 family member 2)
- Ctsl (cathepsin L)
- D2hgdh (D-2-hydroxyglutarate dehydrogenase)
- Dnph1 (2'-deoxynucleoside 5'-phosphate N-hydrolase 1)
- Eef1g (eukaryotic translation elongation factor 1 gamma)
- Egfr (epidermal growth factor receptor)
- Erg (ETS transcription factor)
- Fancd2 (Fanconi anemia, complementation group D2)
- Gabra4 (gamma-aminobutyric acid type A receptor subunit alpha 4)
- Gnai2 (G protein subunit alpha i2)
- H2ax (H2A.X variant histone)
- Hnrnpc (heterogeneous nuclear ribonucleoprotein C)
- Hyal2 (hyaluronoglucosaminidase 2)
- Icam2 (intercellular adhesion molecule 2)
- Igfbp4 (insulin-like growth factor binding protein 4)
- Kdelr2 (KDEL (Lys-Asp-Glu-Leu) endoplasmic reticulum protein retention receptor 2)
- Kif22 (kinesin family member 22)
- Klhl9 (kelch-like 9)
- Laptm4a (lysosomal-associated protein transmembrane 4A)
- Lipc (lipase C, hepatic type)
- Tbx1 (T-box 1)
- Ltbp3 (latent transforming growth factor beta binding protein 3)
- Mcee (methylmalonyl CoA epimerase)
- Mcm3 (minichromosome maintenance complex component 3)
- Meox1 (mesenchyme homeobox 1)
- Micu1 (mitochondrial calcium uptake 1)
- Mip (major intrinsic protein of lens fiber)
- Mix23 (mitochondrial matrix import factor 23)
- Nudt5 (nudix hydrolase 5)
- Oip5 (Opa interacting protein 5)
- Osgep (O-sialoglycoprotein endopeptidase)
- Ostn (osteocrin)
- Pbk (PDZ binding kinase)
- Pcbp1 (poly(rC) binding protein 1)
- Pclaf (PCNA clamp associated factor)
- Pex13 (peroxisomal biogenesis factor 13)
- Pex6 (peroxisomal biogenesis factor 6)
- Pigs (phosphatidylinositol glycan anchor biosynthesis, class S)
- Prcp (prolylcarboxypeptidase (angiotensinase C))
- Pth1r (parathyroid hormone 1 receptor)
- Ptma (prothymosin alpha)
- Ptn (pleiotrophin)
- Ptp4a1 (protein tyrosine phosphatase 4a1)
- Racgap1 (Rac GTPase-activating protein 1)
- Rbm4 (RNA binding motif protein 4)
- Scarf1 (scavenger receptor class F, member 1)
- Scly (selenocysteine lyase)
- SGO2
- Sgpp2 (sphingosine-1-phosphate phosphatase 2)
- Slc16a1 (solute carrier family 16 (monocarboxylic acid transporters), member 1)
- Slc22a8 (solute carrier family 22 (organic anion transporter), member 8)
- Slc29a1 (solute carrier family 29 (nucleoside transporters), member 1)
- Slc38a5 (solute carrier family 38, member 5)
- Slc7a8 (solute carrier family 7 (cationic amino acid transporter, y+ system), member 8)
- Spc24 (SPC24, NDC80 kinetochore complex component, homolog (S. cerevisiae))
- Steap3 (STEAP family member 3)
- Ten1 (TEN1 telomerase capping complex subunit)
- Tnfaip8 (tumor necrosis factor, alpha-induced protein 8)
- Tyms (thymidylate synthase)
- Ube2u (ubiquitin-conjugating enzyme E2U (putative))
- Ubxn2b (UBX domain protein 2B)
- Zic3 (zinc finger protein of the cerebellum 3)

Down-regulated or lower (68):
Mapk4, Nell2, Clcf1, Btf3l4, Frmpd1, Sult1a1, Wasf3, Slc19a2, Nkain4, Farp1, Tekt4, Pou6f1, Tatdn2, Zfp90, Lfng, Xpo6, Kcnk1, Cpe, Dio2, Smox, Phyhd1, Asprv1, Fkbp5, Diaph1, Otud7a,
Tmem82, Tsc22d3, Tmem52, C1qa, Pmaip1, Cbs, Ubiad1, Igfbp3, Slc25a34, Trim45, Plekhf1, Selenop, Spire1, Aldoc, Prodh, Pla2g3, Npas2, Tbcd, Grin2c, Eef2k, Eva1a, Mfsd2a, Smad3, Rbfa, Fpr1,
Clec12a, Hif3a, Htra1, Mtmr14, Agt, Fgfr3, Spon1, Mertk, Cxcr3, Ttyh3, Mtnr1b, Mical2, Ubtfl1, Inpp5e, Fam107a, Gjb6, Mxd4, Cbx2
